MCF7 NAVITOCLAX 100NM 24H
Homo sapiens, Enrichr library Sciplex Drug Perturbation Signatures 2025

Set type: genes differentially expressed after treatment with a drug or compound
Resource: https://jaspar.elixir.no/

Up-regulated or higher (499):
ABAT, ABI2, ACD, ACO2, ADCY9, ADGRV1, ADIPOR2, ADRM1, AFF4, AGPAT2, AKAP11, ALCAM, ANKIB1, ANO10, ANXA7, AOPEP, AP1G1, AP3S1, ARFGEF1, ARHGAP24, ARHGAP26, ARL15, ARL5B, ARPC2, ARPP19,
ASTN2, ATG16L1, ATOSA, ATP1B1, ATP6V0B, ATP6V0D1, ATP6V1A, AVL9, BABAM2, BCAP31, BCAR1, BCAR3, BCAS3, BCL2L1, BIRC6, BPTF, BRAF, BRD3, BRD4, BRF1, BTBD7, BTN3A3, CA12, CALM1, CAMSAP2,
CAND1, CASK, CCDC170, CCND1, CCSER1, CCZ1B, CD63, CDH18, CDK13, CDPF1, CEMIP2, CENPP, CEP350, CERS4, CHFR, CHST15, CHURC1, CKAP4, CLSTN2, CNKSR3, CNOT2, COL12A1, COP1, COPB1, COPS3,
COX5A, CREBRF, CROT, CST3, CSTPP1, CTTN, CUEDC1, CUL1, CXXC5, CYRIB, DAG1, DCUN1D1, DDAH1, DDRGK1, DDX46, DEAF1, DIP2C, DNAJB6, DNAJC5, DNM2, DNMBP, DOCK1, DOCK8, DPEP3, DRAM1,
DSPP, DST, DYNC1I1, EEA1, EEF2, EEIG1, EI24, EIF2AK2, EIF4B, EIF4G3, EIF5B, ELAPOR1, ELF2, ELOVL2, ENO1, ENPP1, EP300, EPHA6, EPS15, ERBB3, ERBB4, ERBIN, ERGIC1, ERMP1, ESR1,
ESYT1, EXOSC1, FAM107B, FAM13B, FARS2, FBP1, FBXW11, FDFT1, FHIT, FIGN, FKBP8, FLNB, FPGS, FRMD3, FRMD5, FRMPD1, FRS2, FRYL, FUS, FUT8, FXYD3, FYCO1, GART, GATAD2B, GCN1,
GDE1, GDNF, GET3, GLCE, GNA12, GNB1, GNB2, GNS, GPC6, GPR137C, GPRC5A, GREB1L, GRHL2, GSTM3, GTPBP4, H2AC6, H2AZ2, H2BC5, HDAC4, HEATR5A, HECTD1, HELZ, HERC1, HERC4, HNRNPD,
HRNR, HS2ST1, HS6ST3, HSCB, HSPB1, IGFBP5, IGSF3, INPP4B, INSR, INVS, IP6K1, IP6K2, ITGA3, ITGAV, ITPR2, JAK1, KATNA1, KCNJ3, KCNK1, KIF5B, KMT2D, KPNA4, KPNA6, KRT18, KRT19,
KRT8, KRTAP11-1, KTN1, LAMP2, LAMTOR1, LARGE1, LARP1, LCOR, LGALS12, LHPP, LMAN2, LRBA, LRCH3, LRIF1, LRRC58, LURAP1L, LY6E, MACROD2, MALRD1, MAP3K9, MAPK14, MARCHF7, MAVS, MBOAT1, MDM2,
MECOM, MED12, MED13, METRN, MFSD11, MGLL, MIA3, MLEC, MLXIP, MPHOSPH9, MSI2, MTX2, MXD4, MYO6, MYOF, N4BP2L2, NBAS, NCAM2, NCAPG2, NCEH1, NCOA3, NCOR2, NDUFAF5, NDUFAF6, NDUFB10,
NEDD8, NEK7, NF1, NHSL1, NHSL3, NINJ1, NKIRAS2, NKTR, NPNT, NR2F2, NRCAM, NRDC, NRG3, NRIP1, NSD1, NSMCE2, NUCKS1, NUP153, NXNL2, OAS3, PA2G4, PACS1, PANK3, PARD3B, PBRM1,
PBX3, PCCB, PDPR, PDS5B, PDXK, PEDS1, PEX2, PEX26, PGCKA1, PHC3, PHF21A, PHKG2, PHLPP2, PIK3C2A, PKM, PLCB4, PLEKHA5, PLEKHA7, PLPPR2, PLXND1, PMEPA1, PODXL, POM121, POMT2, PPM1H,
PPP1CA, PPP4R3B, PRKAR2A, PRKCA, PRPF40A, PRPSAP1, PSMB5, PSMD1, PSMD4, PSMD7, PTBP3, PTPN12, PTPN13, PTPRJ, PTPRK, PTPRS, PUM2, QPRT, QRICH1, RAB11FIP3, RAB1A, RAB3IP, RAB7A, RABEP1, RABGAP1,
RALGAPA1, RALGPS1, RAPH1, RARA, RBPJ, RBPMS, RET, RFX7, RGS6, RHOQ, RIC8B, RICTOR, RMDN1, RMND1, RNASE3, RNF10, RNF115, RNF43, ROCK2, RPL10A, RPL23, RPL23A, RPS20, RPS26, RPS5,
RPS6KB1, RPS7, RRM2B, RSBN1L, RSL1D1, RUNDC1, SCAF11, SCAF8, SCYL2, SDC4, SDHA, SEC62, SEL1L, SEMA3D, SEMA4D, SEPTIN9, SERPINA3, SESTD1, SETD5, SEZ6L2, SF1, SFTPA2, SFXN2, SLC12A2, SLC19A2,
SLC24A3, SLC25A1, SLC25A16, SLC25A25, SLC38A1, SLC38A2, SLC39A6, SLC3A2, SLC6A14, SMARCC1, SMC5, SMCHD1, SMYD3, SNED1, SNX13, SNX30, SPATS2L, SPECC1, SPINT2, SPNS1, SPTAN1, SPTSSB, SQLE, SQSTM1, SRP54,
SRPK1, SRSF3, SRSF4, SSBP2, ST8SIA6, STAM2, STARD10, STK10, STK4, STRN3, STT3B, SUMO2, SURF1, SYNE2, SYNJ2, SYT1, TAF4, TAF7, TALDO1, TANC1, TANC2, TAOK3, TAX1BP1, TBC1D8, TBC1D9,
TBC1D9B, TCF25, TEX10, TEX264, TGIF1, THRAP3, THSD4, TIAM1, TINCR, TLE5, TMC4, TMCC1, TMED8, TMEM245, TMEM64, TOB1, TOGARAM1, TOM1L2, TPBG, TRIM24, TRIM37, TRRAP, TSPAN17, TTBK2, TTC28,
TTLL10, TUBD1, TUFM, TXNDC15, UBC, UBE2B, UBE2D2, UBE2H, UBE2Z, UBE3D, UBTD2, UGDH, ULK1, USP34, USP36, USP42, USP48, USP8, VAV3, VEGFB, VPS45, VTI1A, WAC, WDR20, WDR45B,
WNK1, WWC3, WWP1, XBP1, XIAP, XPR1, XRCC3, XRN1, YME1L1, YPEL2, ZFR, ZFYVE1, ZHX3, ZMYM5, ZMYND8, ZNF106, ZNF217, ZNF431, ZNF440, ZNF91, ZNRF1, ZSWIM5, ZSWIM6, ZZZ3

Down-regulated or lower (499):
TFF1 ATRNL1 COBL SNRNP70 TPST1 CMIP LNPEP COL4A5 ATXN1 LDLR RPS11 BRWD1 XRCC4 CTNND2 PHB2 RPRD2 CTNNA1 RPLP0 PKIB EPCAM SKA2 RABGAP1L TNRC6A SIL1 SYCP2
RPS24 OLA1 RPS6KA5 WDPCP EEIG2 SLC1A5 NPAS3 SRBD1 SMURF1 RPS16 SETX RPS3 YWHAZ GNA14 GEMIN5 RPL8 LRRFIP1 ZNF251 UNK SUMF1 DSTYK KCNK6 SIPA1L1 PHF3 AKAP13
MAST4 EIF3B SND1 FAM193B PIEZO1 PTMA WIPF1 SMAD3 CBR4 ITPRID2 DNAJC1 BCL2 SERINC1 DDX5 SHANK2 ERC1 ACTN4 LRP10 RAB31 PRLR RBM39 RPLP2 PEAK1 MARCHF1 E2F3
TMX1 MARCHF6 APRT MYO1D TOP6BL FAM222B PPP1R12A TMSB10 CAMKMT PTGES3 WDHD1 RPL28 NCKAP5 CENPF MB21D2 EHBP1 GFRA1 RAB10 RCOR1 H2AX RPS2 MRPS27 TMOD3 PABPC1 HSP90AB1
DIP2B ARPC4-TTLL3 GAPDH OCIAD1 TRIM28 TENT2 HNRNPA3 EMP2 CFDP1 DIAPH1 HIF1A FHIP1A RALA RNF121 RPL13A BMP7 NAA15 MTSS1 RAB6A MPHOSPH10 DNAAF9 ATAD2 PTPRA MED13L COX6C
HMCN1 JMJD1C TPM3 EIF2S2 FAM177A1 SMG6 PTPN21 CKAP5 NOS1AP PLEKHA6 MACC1 ITFG1 MYADM COX8A METTL15 MEIS2 NUP160 TLE1 UBB DSTN PPM1G SLCO3A1 TRAP1 CLINT1 ACBD6
RPS9 UBTF WWC1 CELF1 TSEN2 SHISA9 AKAP9 FOXP1 RAB33B CENATAC PSMF1 MAP7 MECP2 MIDEAS TFDP2 RPS19 PRR11 PACSIN2 PPP6R3 PTEN MLLT3 SSR4 DEPTOR MASTL RPL12
RPL34 DCTN5 GNAS MAP3K20 PPP1R21 CELSR1 RPL30 EXOC4 RPS6 PRC1 VPS13B EIF4G1 ALMS1 RYK CALR ECHS1 VSIG10 PFKL RPL32 RPL19 SRGAP2 EHMT1 CHTOP BRCA2 RPL4
TAOK1 RPS29 EEF1A2 MARK3 STK24 GNAQ DLG1 GPBP1 PPP2R2A NDC1 RPL5 DDX42 MAP4K4 EIF4E2 RPL37 DLG5 TPT1 ANP32A NIPSNAP1 SUFU ADNP BMPR2 RPL7 PTRH2 KAT6B
ATP2B1 UBE2V2 GLG1 PRRC2B HP1BP3 NUDC RAB3D ZNRF3 CHD6 SLC25A13 ELOF1 ATP9A ABCA12 LCORL HMGN1 TRAPPC9 SPIDR MORF4L1 SYT12 ILF3 CUX1 PDE7A SPAG9 FAM120B MAML3
NPDC1 SVIL DSCAM RREB1 ELOVL6 DGKH METTL6 FBXL17 BAZ1B FANCD2 SPICE1 AK8 SENP7 LIN54 CENPK UBE3C PITPNC1 ASPM PIP4K2A CYBA TPM4 RNF168 NCAPD2 DTNB BRIP1
MCM10 CD9 LRIG1 PUS7 POTEF SLC30A9 GPATCH8 PLCB1 PLEC ARHGAP11B LPP XPO6 CPSF7 VPS72 IGSF1 UBE2R2 NUMB GALC EML4 NOTCH2 SLC25A5 IQGAP1 NT5C2 MTDH DENND1A
GDI2 ZNF718 AREG PRKCE TPR PIK3CB CDC73 JPT1 PLK2 CDC42BPB CPT1A LIMK2 JPT2 UBA2 PKP4 LYPD6B IRS1 RPL38 ARIH1 GOLGA2 CHD8 PTPRF UBN1 MCM6 HECTD4
MKLN1 MAP4 CNNM4 MKI67 IRF2BPL ACAP2 RPL29 EPHA4 CDT1 MYO10 EVL NRDE2 ZNF121 RPL7A DTNA RPLP1 LRP1B KIAA1671 FBXO16 GREB1 MEF2A SEMA3C SIPA1L3 ATG5 SKP1
NFX1 APLP2 EDF1 VMP1 CLDN4 PPP3CA TAC4 PAPSS2 MYL6 SLC11A2 SH3D19 TGFB2 SHTN1 IFITM3 NLN VGLL4 BASP1 NUFIP2 ZFHX3 CMYA5 TRIR NDUFS5 R3HDM2 GATAD2A SLC35F5
KANSL1 ACTG1 SHROOM3 EXT1 RCL1 PSMA7 ARMC9 IFI6 BAIAP2L1 ARFGEF2 WASF2 IGF1R NT5C3A KLF7 TOP1 RAD21 PREX1 RPS18 CREB1 RPL18 RANBP17 MAP4K5 RAD51B NECAB1 STAT3
GALK2 ATE1 PLXNA4 XYLT1 NAALADL2 SLC7A2 HS3ST3A1 APBB2 CHD7 PIK3R1 PAWR MTCL2 TUT7 TAMM41 ASCC2 PTK2 RUNX1 IQANK1 THEM4 PDIA3 TEAD1 PLXDC2 HLA-A ARB2A BAZ1A
EIF3H ESCO1 SCLT1 NDUFB9 GPATCH2 CEP128 VPS13D ACACA FMN1 SLX4IP RNGTT AFF1 SLTM AGO2 HNRNPA1 SUCO HIPK2 YWHAG UBL3 PALB2 AGAP1 SEC31A TM7SF2 RERG SLC20A2
RTF2 BCAS1 CSTF3 RPS8 VDAC2 FKBP3 RPS14 VCL DDX6 RSF1 SPPL3 ARHGAP10 ADGRG6 RAB2A SH3BP5 CDK8 TMPRSS4 MAN2C1 DAAM1 GOLPH3 HDLBP SDK1 CMSS1 KPNA2 ZNF148
TMBIM6 NARS2 ENSA GRB2 WSB1 CD81 NUP155 IRF3 TRIM66 JARID2 AGR2 SYNGAP1 VAMP2 SLC25A2 SPTBN1 RNF216 PRRT3 EPB41L5 KHDC4 TPM1 MAP3K5 TCF7L2 SNF8 THRB
